Gene set: LAMTOR1
Organism: Homo sapiens
Source: Harmonizome dataset CM4AI KOLF21J CRISPRi Gene Perturbation Atlas
Set type: gene perturbation
Association: gene-gene perturbation associations by differential expression of gene A following perturbation of gene B
Measurement: gene expression by RNA-seq
late endosomal/lysosomal adaptor, MAPK and MTOR activator 1.  (NCBI Entrez Gene Database, 55004)

Increased expression (264):
ESYT2, CMPK2, SCNN1B, ACKR3, TAS1R1, GFI1B, SCGB1A1, C1QTNF1, RPL10, PRELP, TBPL2, FPR1, PEAR1, FGF10, C1orf105, H1-6, CRYGB, SERPINB8, APOE, CLEC14A, PPHLN1, RPLP0, TWIST1, FRMD1, EPB42,
CACNG3, PCDHGB3, TMEM52B, PRODH2, ADGRE1, CUTA, DUXB, SPINK6, NANOS2, SCGB3A1, TUBA3E, OR1A1, CELA3A, SGCA, LRRC53, S100A3, OCSTAMP, NPIPA8, GNAT1, FAM90A24, GIMAP4, GABRA6, FOXJ1, TLX3, TREML1,
SCNN1G, BMP3, RPL13A, ASB10, JCHAIN, HSD3B7, RSPO3, S100A5, FAM240A, TMPRSS6, TRIM31, PRPF40B, RAB3B, XKR3, GCSAM, TBC1D2, CSAG1, SYT15, MGAT4D, CD300LF, HBG2, H2BK1, CFAP97D2, CALHM4, MYMK,
CIBAR2, CFAP276, H2BW1, PMIS2, EIF4B, GPR83, OOSP1, GPR6, SRPX2, TMEM212, INHBB, SELPLG, RPL41, MS4A4A, OR52H1, SLC26A1, P2RY2, SYCP1, SLC22A10, MS4A13, CLDN22, MYOG, GZMM, AWAT2, CBLN4,
DTHD1, ATP13A5, RS1, RXFP2, FBXO47, ADAMDEC1, PFN4, SUPT20HL1, BRDT, CSF2RB, ZNF366, C17orf107, GANC, RBBP8NL, SVIP, MAGEA11, NKX6-2, ANKRD62, PRSS55, DMTN, FAT3, IPMK, CYP24A1, CCL19, SAMD7,
SERPINA3, NUPR1, CHI3L1, POU2AF1, TRIM50, SLC17A8, CLEC9A, HMGCS2, HPX, SYNGR4, WFDC6, NR5A1, C9orf50, NUTM2F, ST18, MT1A, MYOZ2, AHSG, MZB1, CIDEC, OR11G2, DUOXA1, TCN1, CCNO, SRD5A2,
FUT6, FITM1, PHACTR3, SERPINB3, MGAT5B, C5orf46, HACE1, FIS1, RPL23, PLXNA2, FN3K, ZMAT4, OFD1, PABPC1, RXFP1, SYPL1, EIF3C, RPS14, KATNAL1, DCLK1, TMEM168, ZNF200, PIGP, PTAR1, BZW2,
RCL1, GALK1, MORN4, ENTPD1, DEMA1, GAL, ANLN, SMTN, PLSCR1, MESD, EEF1A1, CIRBP, CEBPZ, APPL1, BHLHE40, ANAPC7, CMTM6, NAPSA, ZNF16, LBHD1, GOLGA6B, DMTF1, PTPN22, DNAI7, DYNC2I1,
RPL10A, ADAM23, SMC4, TMC4, TTN, TMPRSS9, KIF14, CMTM8, ZDHHC3, RPL27A, FNDC3A, MAP4, SH3RF1, TMEM147, FXYD6, STEEP1, BMI1, ZNF25, RCAN3, SLC25A6, FREM2, GCC2, FAAP100, RENBP, TOP1MT,
TMEM64, HS1BP3, SLC20A1, USP9X, TRPT1, CD53, OLFM1, DGCR8, ASMT, MITF, PPP1CC, CD302, AS3MT, FAM76A, PDGFA, CADPS2, STIL, KRTDAP, RPS9, HAGHL, TVP23A, ONECUT1, ACTMAP, SLC5A2, LTC4S,
MAGI2, BNIP1, PLS3, TREH, SMIM26, RPS5, CASP8, PLA2G6, DSC2, PTPN6, RPL26, CNIH3, PGPEP1, PTOV1

Decreased expression (143):
- NUDT18 (nudix hydrolase 18)
- NPIPB9 (nuclear pore complex interacting protein family member B9)
- SULT6B1 (sulfotransferase family 6B member 1)
- RUNX3 (RUNX family transcription factor 3)
- EXOC3L1 (exocyst complex component 3 like 1)
- MPPED1 (metallophosphoesterase domain containing 1)
- RNF112 (ring finger protein 112)
- LEAP2 (liver enriched antimicrobial peptide 2)
- ZNF467 (zinc finger protein 467)
- MROH5 (maestro heat like repeat family member 5 (gene/pseudogene))
- TM4SF18 (transmembrane 4 L six family member 18)
- PDE6A (phosphodiesterase 6A)
- SERPINA10 (serpin family A member 10)
- IER5L (immediate early response 5 like)
- CABP4 (calcium binding protein 4)
- TPTE (transmembrane phosphatase with tensin homology)
- MAJIN (membrane anchored junction protein)
- CIMIP4 (ciliary microtubule inner protein 4)
- DCDC2B (doublecortin domain containing 2B)
- DYRK4 (dual specificity tyrosine phosphorylation regulated kinase 4)
- TBC1D21 (TBC1 domain family member 21)
- TBC1D28 (TBC1 domain family member 28)
- WFDC11 (WAP four-disulfide core domain 11)
- COX7A1 (cytochrome c oxidase subunit 7A1)
- CCDC17 (coiled-coil domain containing 17)
- UNG (uracil DNA glycosylase)
- TRAF3IP3 (TRAF3 interacting protein 3)
- GALNT15 (polypeptide N-acetylgalactosaminyltransferase 15)
- SLC22A11 (solute carrier family 22 member 11)
- VMO1 (vitelline membrane outer layer 1 homolog)
- POU3F2 (POU class 3 homeobox 2)
- MEPE (matrix extracellular phosphoglycoprotein)
- THTPA (thiamine triphosphatase)
- CRB1 (crumbs cell polarity complex component 1)
- SLC28A2 (solute carrier family 28 member 2)
- ITGA10 (integrin subunit alpha 10)
- SFTPB (surfactant protein B)
- PCNX2 (pecanex 2)
- OR2AG2 (olfactory receptor family 2 subfamily AG member 2)
- PTH1R (parathyroid hormone 1 receptor)
- HGD (homogentisate 1,2-dioxygenase)
- TMCC2 (transmembrane and coiled-coil domain family 2)
- CHRNA6 (cholinergic receptor nicotinic alpha 6 subunit)
- ORM2 (orosomucoid 2)
- CCR9 (C-C motif chemokine receptor 9)
- FAM162A (family with sequence similarity 162 member A)
- S100B (S100 calcium binding protein B)
- RSPH10B (radial spoke head 10 homolog B)
- IL1R1 (interleukin 1 receptor type 1)
- AKR1C2 (aldo-keto reductase family 1 member C2)
- ARHGAP15 (Rho GTPase activating protein 15)
- ANKS4B (ankyrin repeat and sterile alpha motif domain containing 4B)
- ZSCAN30 (zinc finger and SCAN domain containing 30)
- SETX (senataxin)
- KTN1 (kinectin 1)
- CXCL14 (C-X-C motif chemokine ligand 14)
- IL4I1 (interleukin 4 induced 1)
- MND1 (meiotic nuclear divisions 1)
- UNC5D (unc-5 netrin receptor D)
- RRH (retinal pigment epithelium-derived rhodopsin homolog)
- FRAT1 (FRAT regulator of Wnt signaling pathway 1)
- FMN2 (formin 2)
- NDUFA3 (NADH:ubiquinone oxidoreductase subunit A3)
- LAMTOR1 (late endosomal/lysosomal adaptor, MAPK and MTOR activator 1)
- PDIA5 (protein disulfide isomerase family A member 5)
- TMEM11 (transmembrane protein 11)
- TSHZ1 (teashirt zinc finger homeobox 1)
- H1-1 (H1.1 linker histone, cluster member)
- MAP4K5 (mitogen-activated protein kinase kinase kinase kinase 5)
- KRT10 (keratin 10)
- C20orf96 (chromosome 20 open reading frame 96)
- NPHP4 (nephrocystin 4)
- PRKCE (protein kinase C epsilon)
- ARSA (arylsulfatase A)
- ZNF718 (zinc finger protein 718)
- SLC2A1 (solute carrier family 2 member 1)
- DLEC1 (DLEC1 cilia and flagella associated protein)
- ULK3 (unc-51 like kinase 3)
- ANKRD61 (ankyrin repeat domain 61)
- PEBP4 (phosphatidylethanolamine binding protein 4)
- HYCC1 (hyccin PI4KA lipid kinase complex subunit 1)
- VCP (valosin containing protein)
- MRPL3 (mitochondrial ribosomal protein L3)
- NFE2L2 (NFE2 like bZIP transcription factor 2)
- GABRA2 (gamma-aminobutyric acid type A receptor subunit alpha2)
- LEP (leptin)
- CORO1C (coronin 1C)
- NIPSNAP2 (nipsnap homolog 2)
- EPRS1 (glutamyl-prolyl-tRNA synthetase 1)
- SNX19 (sorting nexin 19)
- TMEM263 (transmembrane protein 263)
- ABHD1 (abhydrolase domain containing 1)
- RHBDD3 (rhomboid domain containing 3)
- ATP5F1D (ATP synthase F1 subunit delta)
- TTC4 (tetratricopeptide repeat domain 4)
- CNTN2 (contactin 2)
- MARF1 (meiosis regulator and mRNA stability factor 1)
- SLC46A1 (solute carrier family 46 member 1)
- CALML4 (calmodulin like 4)
- FABP5 (fatty acid binding protein 5)
- SS18L2 (SS18 like 2)
- SSR4 (signal sequence receptor subunit 4)
- NDUFC1 (NADH:ubiquinone oxidoreductase subunit C1)
- RPS26 (ribosomal protein S26)
- HEATR4 (HEAT repeat containing 4)
- MTUS2 (microtubule associated scaffold protein 2)
- FAM149B1 (family with sequence similarity 149 member B1)
- ZNF512B (zinc finger protein 512B)
- GTF2A1L (general transcription factor IIA subunit 1 like)
- KIF26B (kinesin family member 26B)
- IP6K1 (inositol hexakisphosphate kinase 1)
- ZNF845 (zinc finger protein 845)
- PITPNA (phosphatidylinositol transfer protein alpha)
- SPEG (striated muscle enriched protein kinase)
- PEAK1 (pseudopodium enriched atypical kinase 1)
- HK2 (hexokinase 2)
- CNOT10 (CCR4-NOT transcription complex subunit 10)
- ADRA2B (adrenoceptor alpha 2B)
- BCL11B (BCL11 transcription factor B)
- SEL1L3 (SEL1L family member 3)
- JPH4 (junctophilin 4)
- GPM6B (glycoprotein M6B)
- WBP2NL (WBP2 N-terminal like)
- GOLT1B (golgi transport 1B)
- C6orf132 (chromosome 6 open reading frame 132)
- BOLA3 (bolA family member 3)
- FLT1 (fms related receptor tyrosine kinase 1)
- HTR1D (5-hydroxytryptamine receptor 1D)
- MED29 (mediator complex subunit 29)
- FAM217A (family with sequence similarity 217 member A)
- CROT (carnitine O-octanoyltransferase)
- TAFA4 (TAFA chemokine like family member 4)
- GORASP2 (golgi reassembly stacking protein 2)
- PCCA (propionyl-CoA carboxylase subunit alpha)
- MCM5 (minichromosome maintenance complex component 5)
- NT5DC3 (5'-nucleotidase domain containing 3)
- TRMT9B (tRNA methyltransferase 9B (putative))
- BST2 (bone marrow stromal cell antigen 2)
- MARK4 (microtubule affinity regulating kinase 4)
- IDUA (alpha-L-iduronidase)
- DCTN5 (dynactin subunit 5)
- HMCN1 (hemicentin 1)
- ANKRD54 (ankyrin repeat domain 54)
